# CRCGN015_MCF10A.TP53.M_24H:D22

Organism: Homo sapiens
Source: Harmonizome dataset Carcinogenome Chemical Perturbation Carcinogenicity Signatures
Set type: small molecule perturbation
Association: gene-small molecule perturbation associations by differential expression of gene following small molecule perturbation
Measurement: gene expression by L1000 assay

n,n-dimethyl-n'-[3-(trifluoromethyl)phenyl]urea 96.55 um perturbation at 24 h in MCF10A.TP53.M (Carcinogenome)

Increased expression (52):
- ZNF586 (zinc finger protein 586)
- ADAM10 (ADAM metallopeptidase domain 10)
- RELB (RELB proto-oncogene, NF-kB subunit)
- CCP110 (centriolar coiled-coil protein 110)
- DNAJB2 (DnaJ heat shock protein family (Hsp40) member B2)
- ZNF134 (zinc finger protein 134)
- PCK2 (phosphoenolpyruvate carboxykinase 2, mitochondrial)
- ZNF419 (zinc finger protein 419)
- ZNF304 (zinc finger protein 304)
- MELK (maternal embryonic leucine zipper kinase)
- ZNF587B (zinc finger protein 587B)
- PKIG (cAMP-dependent protein kinase inhibitor gamma)
- ZNF222 (zinc finger protein 222)
- PCDHB11 (protocadherin beta 11)
- MKNK1 (MAPK interacting serine/threonine kinase 1)
- ZNF227 (zinc finger protein 227)
- GPM6B (glycoprotein M6B)
- TTC17 (tetratricopeptide repeat domain 17)
- PIGN (phosphatidylinositol glycan anchor biosynthesis class N)
- TAF4B (TATA-box binding protein associated factor 4b)
- ZNF551 (zinc finger protein 551)
- BCL3 (BCL3 transcription coactivator)
- GNA15 (G protein subunit alpha 15)
- ZNF671 (zinc finger protein 671)
- ZNF548 (zinc finger protein 548)
- ZIM3 (zinc finger imprinted 3)
- VPS35L (VPS35 endosomal protein sorting factor like)
- CSAD (cysteine sulfinic acid decarboxylase)
- ZNF787 (zinc finger protein 787)
- CADM1 (cell adhesion molecule 1)
- PPFIBP2 (PPFIB scaffold protein 2)
- FAN1 (FANCD2 and FANCI associated nuclease 1)
- HSD11B2 (hydroxysteroid 11-beta dehydrogenase 2)
- ZNF224 (zinc finger protein 224)
- GRHPR (glyoxylate and hydroxypyruvate reductase)
- GDF7 (growth differentiation factor 7)
- MINDY2 (MINDY lysine 48 deubiquitinase 2)
- ILKAP (ILK associated serine/threonine phosphatase)
- RCBTB2 (RCC1 and BTB domain containing protein 2)
- FUT1 (fucosyltransferase 1 (H blood group))
- ZNF211 (zinc finger protein 211)
- RNF14 (ring finger protein 14)
- RGPD1 (RANBP2 like and GRIP domain containing 1)
- TM6SF1 (transmembrane 6 superfamily member 1)
- IFT56 (intraflagellar transport 56)
- ITM2C (integral membrane protein 2C)
- CLPTM1 (CLPTM1 regulator of GABA type A receptor forward trafficking)
- TDP2 (tyrosyl-DNA phosphodiesterase 2)
- MICAL3 (microtubule associated monooxygenase, calponin and LIM domain containing 3)
- CREB5 (cAMP responsive element binding protein 5)
- PRMT7 (protein arginine methyltransferase 7)
- FBXO46 (F-box protein 46)

Decreased expression (27):
- HSPA1A (heat shock protein family A (Hsp70) member 1A)
- MAPK13 (mitogen-activated protein kinase 13)
- TUBB6 (tubulin beta 6 class V)
- C2CD5 (C2 calcium dependent domain containing 5)
- KIF14 (kinesin family member 14)
- BASP1 (brain abundant membrane attached signal protein 1)
- HSD17B11 (hydroxysteroid 17-beta dehydrogenase 11)
- HERC6 (HECT and RLD domain containing E3 ubiquitin protein ligase family member 6)
- ACOT9 (acyl-CoA thioesterase 9)
- NGRN (neugrin, neurite outgrowth associated)
- POLR2B (RNA polymerase II subunit B)
- DNAJC15 (DnaJ heat shock protein family (Hsp40) member C15)
- LHX6 (LIM homeobox 6)
- TSPAN3 (tetraspanin 3)
- ASPM (assembly factor for spindle microtubules)
- QPRT (quinolinate phosphoribosyltransferase)
- TENT5A (terminal nucleotidyltransferase 5A)
- IL4R (interleukin 4 receptor)
- WDR37 (WD repeat domain 37)
- CST3 (cystatin C)
- FTL (ferritin light chain)
- PRPF38B (pre-mRNA processing factor 38B)
- UQCR10 (ubiquinol-cytochrome c reductase, complex III subunit X)
- SPARCL1 (SPARC like 1)
- MSMO1 (methylsterol monooxygenase 1)
- ATP6V0B (ATPase H+ transporting V0 subunit b)
- BRINP2 (BMP/retinoic acid inducible neural specific 2)
